BRD-K49865102_PD-0325901_MCF10A_3_h_0.04_um
Homo sapiens, Harmonizome dataset LINCS L1000 CMAP Signatures of Differentially Expressed Genes for Small Molecules

Set type: small molecule perturbation
Association: gene-small molecule associations by differential expression of gene following small molecule perturbation
Measurement: gene expression by L1000 assay

Increased expression (54):
1060P11.3, ADH1B, ASS1, ATF3, ATP6V0E1, BCHE, BCL6, CASP10, CASP2, CCND2, CDKN2A, CKB, COL1A1, COL3A1, CXCL5, DAPK1, EFEMP1, EFHD1, FEZ1, FGFR3, GBP2, GGH, GLUL, H2BC5, HMOX1,
HSD17B6, ID2, ID3, IFI6, IFITM1, JUP, KAZN, LMCD1, MAOB, MAPKAPK2, MFAP3L, MN1, NAMPT, NRN1, PCK2, PCNA, PIK3R1, QPRT, RGS2, RPL37A, RPS11, RXRA, S100A8, SLC39A14, TKTL1,
TLE1, TLE4, TSC22D3, VAV3

Decreased expression (126):
- MME (membrane metalloendopeptidase)
- FRMD4B (FERM domain containing 4B)
- ZFP36L1 (ZFP36 like 1 zinc finger CCCH-type)
- ACSL1 (acyl-CoA synthetase long chain family member 1)
- MET (MET proto-oncogene, receptor tyrosine kinase)
- TRIB2 (tribbles pseudokinase 2)
- SNAP25 (synaptosome associated protein 25)
- TM4SF1 (transmembrane 4 L six family member 1)
- ANXA1 (annexin A1)
- ALDH1A3 (aldehyde dehydrogenase 1 family member A3)
- CCND1 (cyclin D1)
- PDGFA (platelet derived growth factor subunit A)
- SOX9 (SRY-box transcription factor 9)
- GALNT6 (polypeptide N-acetylgalactosaminyltransferase 6)
- IER3 (immediate early response 3)
- SLC16A3 (solute carrier family 16 member 3)
- IER2 (immediate early response 2)
- CDCP1 (CUB domain containing protein 1)
- EPHA2 (EPH receptor A2)
- DUSP6 (dual specificity phosphatase 6)
- FZD10 (frizzled class receptor 10)
- CHGB (chromogranin B)
- KRT6B (keratin 6B)
- EFHD2 (EF-hand domain family member D2)
- STX1A (syntaxin 1A)
- TGFA (transforming growth factor alpha)
- ITGA6 (integrin subunit alpha 6)
- SMAGP (small cell adhesion glycoprotein)
- COTL1 (coactosin like F-actin binding protein 1)
- STC1 (stanniocalcin 1)
- RGS10 (regulator of G protein signaling 10)
- CD59 (CD59 molecule (CD59 blood group))
- KRT23 (keratin 23)
- S100A2 (S100 calcium binding protein A2)
- JAG1 (jagged canonical Notch ligand 1)
- RNF128 (ring finger protein 128)
- NELL2 (neural EGFL like 2)
- FLRT2 (fibronectin leucine rich transmembrane protein 2)
- CCL19 (C-C motif chemokine ligand 19)
- IGF2BP3 (insulin like growth factor 2 mRNA binding protein 3)
- IGFBP6 (insulin like growth factor binding protein 6)
- GABRP (gamma-aminobutyric acid type A receptor subunit pi)
- RAB38 (RAB38, member RAS oncogene family)
- PHLDA1 (pleckstrin homology like domain family A member 1)
- RAPGEF5 (Rap guanine nucleotide exchange factor 5)
- CSTA (cystatin A)
- DCBLD2 (discoidin, CUB and LCCL domain containing 2)
- KRT15 (keratin 15)
- FHL2 (four and a half LIM domains 2)
- SPRY4 (sprouty RTK signaling antagonist 4)
- TSPAN5 (tetraspanin 5)
- GPRC5A (G protein-coupled receptor class C group 5 member A)
- DUSP5 (dual specificity phosphatase 5)
- ADORA2B (adenosine A2b receptor)
- FOSL1 (FOS like 1, AP-1 transcription factor subunit)
- CCL20 (C-C motif chemokine ligand 20)
- MGP (matrix Gla protein)
- LIF (LIF interleukin 6 family cytokine)
- SFRP1 (secreted frizzled related protein 1)
- GNG11 (G protein subunit gamma 11)
- SDC4 (syndecan 4)
- COL15A1 (collagen type XV alpha 1 chain)
- ETV5 (ETS variant transcription factor 5)
- MOAP1 (modulator of apoptosis 1)
- MAFF (MAF bZIP transcription factor F)
- KRT19 (keratin 19)
- EGR2 (early growth response 2)
- ANPEP (alanyl aminopeptidase, membrane)
- ENC1 (ectodermal-neural cortex 1)
- TFPI2 (tissue factor pathway inhibitor 2)
- NET1 (neuroepithelial cell transforming 1)
- SPRY2 (sprouty RTK signaling antagonist 2)
- FJX1 (four-jointed box kinase 1)
- SLC1A4 (solute carrier family 1 member 4)
- LCK (LCK proto-oncogene, Src family tyrosine kinase)
- RGS5 (regulator of G protein signaling 5)
- EGR1 (early growth response 1)
- SERPINE2 (serpin family E member 2)
- SFTPA2 (surfactant protein A2)
- KRT14 (keratin 14)
- ARHGEF2 (Rho/Rac guanine nucleotide exchange factor 2)
- CD52 (CD52 molecule)
- GDF15 (growth differentiation factor 15)
- SCGB2A2 (secretoglobin family 2A member 2)
- LAMC2 (laminin subunit gamma 2)
- ITPR1 (inositol 1,4,5-trisphosphate receptor type 1)
- NT5E (5'-nucleotidase ecto)
- P2RX5 (purinergic receptor P2X 5)
- CSNK1E (casein kinase 1 epsilon)
- TGFBR2 (transforming growth factor beta receptor 2)
- NAV3 (neuron navigator 3)
- SLC43A3 (solute carrier family 43 member 3)
- MYC (MYC proto-oncogene, bHLH transcription factor)
- F3 (coagulation factor III, tissue factor)
- CD55 (CD55 molecule (Cromer blood group))
- MMP12 (matrix metallopeptidase 12)
- EGR3 (early growth response 3)
- TCL1A (TCL1 family AKT coactivator A)
- PTPRN2 (protein tyrosine phosphatase receptor type N2)
- CYB5A (cytochrome b5 type A)
- LYZ (lysozyme)
- AREG (amphiregulin)
- EREG (epiregulin)
- PTHLH (parathyroid hormone like hormone)
- ASPH (aspartate beta-hydroxylase)
- CXCL14 (C-X-C motif chemokine ligand 14)
- WWTR1 (WW domain containing transcription regulator 1)
- SCGB1D2 (secretoglobin family 1D member 2)
- SPARCL1 (SPARC like 1)
- DUSP4 (dual specificity phosphatase 4)
- SYT1 (synaptotagmin 1)
- SPP1 (secreted phosphoprotein 1)
- PHLDA2 (pleckstrin homology like domain family A member 2)
- CRYBG1 (crystallin beta-gamma domain containing 1)
- LRIG1 (leucine rich repeats and immunoglobulin like domains 1)
- HMGA2 (high mobility group AT-hook 2)
- CAV2 (caveolin 2)
- ID1 (inhibitor of DNA binding 1)
- AKAP12 (A-kinase anchoring protein 12)
- RGCC (regulator of cell cycle)
- BEX1 (brain expressed X-linked 1)
- HES1 (hes family bHLH transcription factor 1)
- CXCL1 (C-X-C motif chemokine ligand 1)
- STEAP1 (STEAP family member 1)
- LDLR (low density lipoprotein receptor)
- HBEGF (heparin binding EGF like growth factor)
